Gene list: BRD-K65085267
Species: Homo sapiens
Database: Harmonizome dataset LINCS L1000 CMAP Chemical Perturbation Consensus Signatures
Set type: small molecule perturbation
Association: gene-small molecule associations by differential expression of gene following small molecule perturbation
Measurement: gene expression by L1000 assay

Decreased expression (1):
GAPDH
